resveratrol-622
Homo sapiens, Harmonizome dataset CMAP Signatures of Differentially Expressed Genes for Small Molecules

Set type: small molecule perturbation
Association: gene-small molecule associations by differential expression of gene following small molecule perturbation
Measurement: gene expression by microarray

Increased expression (99):
- ACOT8 (acyl-CoA thioesterase 8)
- ACTA2 (actin alpha 2, smooth muscle)
- ACVR1B (activin A receptor type 1B)
- AKIP1 (A-kinase interacting protein 1)
- ASNS (asparagine synthetase (glutamine-hydrolyzing))
- AZGP1 (alpha-2-glycoprotein 1, zinc-binding)
- BBC3 (BCL2 binding component 3)
- BLTP1 (bridge-like lipid transfer protein family member 1)
- BTG2 (BTG anti-proliferation factor 2)
- CACNG4 (calcium voltage-gated channel auxiliary subunit gamma 4)
- CCNG2 (cyclin G2)
- CD248 (CD248 molecule)
- CDKN1A (cyclin dependent kinase inhibitor 1A)
- CFAP410 (cilia and flagella associated protein 410)
- CHAC1 (ChaC glutathione specific gamma-glutamylcyclotransferase 1)
- CHMP5 (charged multivesicular body protein 5)
- COQ8A (coenzyme Q8A)
- CREM (cAMP responsive element modulator)
- DDIT3 (DNA damage inducible transcript 3)
- DDIT4 (DNA damage inducible transcript 4)
- DELE1 (DAP3 binding cell death enhancer 1)
- DGKA (diacylglycerol kinase alpha)
- DNAJC3 (DnaJ heat shock protein family (Hsp40) member C3)
- EIF2S3 (eukaryotic translation initiation factor 2 subunit gamma)
- EPOR (erythropoietin receptor)
- ERN2 (endoplasmic reticulum to nucleus signaling 2)
- EXTL3 (exostosin like glycosyltransferase 3)
- FAM182B (family with sequence similarity 182 member B)
- FAS (Fas cell surface death receptor)
- FDXR (ferredoxin reductase)
- FOSL2 (FOS like 2, AP-1 transcription factor subunit)
- FURIN (furin, paired basic amino acid cleaving enzyme)
- GADD45A (growth arrest and DNA damage inducible alpha)
- GMPPB (GDP-mannose pyrophosphorylase B)
- GOLGA4 (golgin A4)
- GRK5 (G protein-coupled receptor kinase 5)
- H2AC13 (H2A clustered histone 13)
- H2BC21 (H2B clustered histone 21)
- H3C10 (H3 clustered histone 10)
- HCFC1R1 (host cell factor C1 regulator 1)
- HERPUD1 (homocysteine inducible ER protein with ubiquitin like domain 1)
- HNF1A (HNF1 homeobox A)
- HSD17B14 (hydroxysteroid 17-beta dehydrogenase 14)
- HSPA6 (heat shock protein family A (Hsp70) member 6)
- IER5 (immediate early response 5)
- IFNGR1 (interferon gamma receptor 1)
- INKA2 (inka box actin regulator 2)
- KCNAB2 (potassium voltage-gated channel subfamily A regulatory beta subunit 2)
- KDM4A (lysine demethylase 4A)
- KLHL24 (kelch like family member 24)
- LZTR1 (leucine zipper like post translational regulator 1)
- MANBA (mannosidase beta)
- MBP (myelin basic protein)
- MDM2 (MDM2 proto-oncogene)
- MR1 (major histocompatibility complex, class I-related)
- MT1E (metallothionein 1E)
- MT1F (metallothionein 1F)
- MT1G (metallothionein 1G)
- MT1HL1 (metallothionein 1H like 1)
- MTSS1 (MTSS I-BAR domain containing 1)
- NEAT1 (nuclear paraspeckle assembly transcript 1)
- NFKB2 (nuclear factor kappa B subunit 2)
- ORAI3 (ORAI calcium release-activated calcium modulator 3)
- OSGIN1 (oxidative stress induced growth inhibitor 1)
- PCDHA10 (protocadherin alpha 10)
- PDE6D (phosphodiesterase 6D)
- PDXK (pyridoxal kinase)
- PEX7 (peroxisomal biogenesis factor 7)
- PLCD1 (phospholipase C delta 1)
- PMAIP1 (phorbol-12-myristate-13-acetate-induced protein 1)
- PMEPA1 (prostate transmembrane protein, androgen induced 1)
- PMS2P2 (PMS1 homolog 2, mismatch repair system component pseudogene 2)
- PNRC1 (proline rich nuclear receptor coactivator 1)
- PSMB10 (proteasome 20S subunit beta 10)
- PTCRA (pre T cell antigen receptor alpha)
- PTP4A1 (protein tyrosine phosphatase 4A1)
- PVT1 (Pvt1 oncogene)
- PYGL (glycogen phosphorylase L)
- RPL13 (ribosomal protein L13)
- RWDD2A (RWD domain containing 2A)
- SEC61A2 (SEC61 translocon subunit alpha 2)
- SIDT2 (SID1 transmembrane family member 2)
- SIRT5 (sirtuin 5)
- SMIM8 (small integral membrane protein 8)
- SPG21 (SPG21 abhydrolase domain containing, maspardin)
- STRA6 (signaling receptor and transporter of retinol STRA6)
- STX5 (syntaxin 5)
- TIPARP (TCDD inducible poly(ADP-ribose) polymerase)
- TMED9 (transmembrane p24 trafficking protein 9)
- TMEM80 (transmembrane protein 80)
- TMPRSS15 (transmembrane serine protease 15)
- TNFRSF10B (TNF receptor superfamily member 10b)
- TNFRSF25 (TNF receptor superfamily member 25)
- TRIM8 (tripartite motif containing 8)
- UFSP2 (UFM1 specific peptidase 2)
- VRK3 (VRK serine/threonine kinase 3)
- ZNF444 (zinc finger protein 444)
- ZNF446 (zinc finger protein 446)
- ZNF652 (zinc finger protein 652)

Decreased expression (100):
ADGRG6 ADNP AGPAT5 ARGLU1 ASPM ATOX1 BRD7 BUB1B CCNA2 CCNB1 CDC20 CDC23 CDCA8 CDR2L CENPE CHKA CHORDC1 CHRNA5 CIC CKS2 CNP CTDSP1 CYP27B1 DBF4 DCP2
DCPH1 DCTN4 DDX5 DENND4B DEPDC1 DHX38 DLGAP5 EGLN2 EZH2 FAM193A GINS1 GPHN GPRC5C GTPBP8 HOXC11 HYAL2 ID1 ILF2 IP6K2 ITGAE KIF11 KIF14 KIF18B KIF20A KIF20B
KIF23 KIF4A KPNA2 LAMA5 LBR LRFN4 MAP7D1 MED15 MELK NHEJ1 P2RY2 PBX3 PHLDA2 PIMREG PLK1 POLR3E PPM1H PRC1 PRPF38B PSRC1 RACGAP1 RBM15B RBM42 RRS1 SCML2
SLC25A24 SLC25A32 SLC35A1 SLC38A1 SLC6A14 SLCO4A1 SMNDC1 SURF2 TACC3 TCERG1 TMEM165 TOE1 TOP2A TPX2 TROAP TTK UBE2C UBE2S UGDH URB2 USB1 UTP20 VANGL1 ZHX2 ZIC1
